icSARS CoV_48Hour_None_GSE37827
Homo sapiens, Harmonizome dataset GEO Signatures of Differentially Expressed Genes for Viral Infections

Study: GSE37827
Link: http://www.ncbi.nlm.nih.gov/geo/query/acc.cgi?acc=GSE37827
Set type: virus perturbation
Association: gene-virus associations by differential expression of gene following viral infection
Measurement: gene expression by microarray

Increased expression (300):
JMY, CCNL1, SPATA4, ZNF222, TENT4B, RBM26, MIER1, TRIML2, ANGPTL7, DAPP1, HS3ST1, IL10RA, SLC25A52, KIF2A, RAB32, AXL, MAK, CNP, TNFAIP3, NBPF3, NR3C1, H2BC11, KLF5, ZNF274, KDM4C,
SETX, TJP1, SF1, NPFFR2, LPIN2, PSPC1, GGA3, HERC5, DRD1, H1-6, TLR6, PIEZO2, CX3CL1, TRANK1, RBM39, SH3TC1, USP6NL, DUSP1, ZBTB10, PHLDB2, TAP1, SAMHD1, IL12A, MORC2, HLA-G,
OPTN, CRY2, DGKD, CD69, HDAC9, JUNB, MB21D2, DDX60L, GATA6, IFIT5, PLEKHG3, IFI35, TBX21, POMZP3, CYP1A1, ZNF213, GPBP1, RASSF9, GTF2H1, RASGEF1B, SDE2, LNPEP, HLA-DQA1, OTUD4, PARP12,
CSRNP2, CREB5, C1S, SYNE1, TNFRSF9, PDGFA, SLC25A51P1, DLC1, SP140L, ZNF281, SNIP1, SLCO3A1, TIAM2, PRDM1, XAF1, REV1, ABL2, MACC1, HSPA8, BAHCC1, RCC1, NOCT, HK2, GSE1, SPAG9,
KLF6, C3orf52, ZNF507, ZNF292, FAP, ZC3HAV1, PTPN21, CSRNP1, ZNFX1, PHLDA1, MIR155HG, PLCL1, MAP4K5, OAS2, IFIH1, NR1D2, GCLC, NCOA7, SAMD9, ZNF654, ARRDC3, FAF2, HERC6, SNAI1, IFT57,
LOC100130078, PTP4A1, PNPT1, COG3, IL20RB, PER1, LOC100507521, AMOTL1, NUAK2, NEURL3, ZNF823, XRN1, DUSP8, LOC100507217, RGS7BP, SLFN5, SLC8A1, CARINH, LOC643201, LOC100132593, CWC25, SULT4A1, KIAA0040, SPPL2A, RASGRP3,
IREB2, PPP1R12A, CXCL2, ADAMTSL3, MAN1A1, PUM1, SLC25A51, AJUBA, CDH18, NFKBIA, FBXW7, WARS1, COL5A2, AKAP12, H4C16, OSTM1, DDX60, GNB4, ADGRA1, ZNF644, ZNF266, STK17A, SLC35G2, H2BC21, IGF2BP2,
PHF11, ANKHD1, UBC, BCAR3, TRPM2, DCUN1D3, ARID5B, ANKRD10, SON, VSIR, RNF114, MSMB, NFX1, GPCPD1, DNMBP, STAU1, SSTR2, SHISA5, NASP, JUN, SPSB1, ADRB2, KIAA0408, TLR3, ZNF433,
TRIM56, MIER3, ADM, SYTL2, PTPN14, RRAD, PIM1, ZC3H12A, GRK7, ZCCHC8, PARD6B, AHRR, BRD2, TNFSF13B, PISD, STK17B, CXorf38, THBS1, FRYL, RAB5A, USP9X, GGNBP2, NGFR, CORIN, FOS,
SP140, HRH1, TSC22D2, NBPF1, BFAR, MARK3, JAK1, OAS3, GBP3, MAPK8, STYK1, PLSCR1, TRAF1, OXTR, ATF7IP, LOC441455, ZNF764, IER2, TNFAIP2, PLA2G4C, WWTR1, ARHGAP32, ZNF473, DERL1, NFKBIZ,
HSP90AA1, KALRN, SERTAD2, KANSL1, LOC100129449, SMOX, PCDH7, LRRC8C, E2F4, RGS1, FAM13B, AP4E1, CPEB3, EPX, RIPK2, SYNPO2, SLA, HCG26, SP110, YRDC, LIFR, EYA1, AAR2, IFI44L, AMMECR1L,
NUB1, GREM1, PSMA3, SNTG2, RLF, EDN1, PABIR3, THSD1, POPDC2, TTYH2, KHDC4, NR1D1, TNNI3K, UBR2, ZNF432, AFDN, WFDC5, RIOK3, MAP3K13, KLHDC7B, UBR1, DSCR8, CD274, FOSL2, ZCCHC2

Decreased expression (300):
CTDSP2, TRMT10C, COA6, KLHL2, C16orf95, TROAP, MAGI2, FGF7, IFTAP, UBE2K, POLR2K, ARMC10, MRPL37, PLCB1, PXMP2, VTI1B, ECRG4, NUDT3, MRPL33, MDH1, PARK7, RAB3D, BOLA3, KDSR, TSPAN3,
NFU1, PLEKHS1, HDDC2, IMPA2, ISCA2, LBR, SUSD2, KHK, RPL34, RAD18, RBM8A, VSIG10, RPS20, SLC25A26, CDCA7, SMYD4, HPS1, NDUFA8, LGALSL, LINC00339, CALM1, MSH2, CFAP300, TDP2, STRAP,
LYRM2, UGT2B7, AKAP6, F5, TMPRSS4, DPY19L1, CRYM, GGT2P, TMEM107, OIP5-AS1, MED14, C11orf52, EXOSC7, B3GLCT, NUPR2, EBPL, ALG14, RPS27, VCF2, ZDHHC21, LSM7, TMED10P1, MORN2, CA2, RSPH1,
BBS1, ACYP2, TSPAN8, RAB26, PPIL6, ABAT, WDPCP, ATP6V1E2, CFAP298, MAP7, TRIM62, RBM45, SIRPA, FBLN1, CPM, MBNL3, FCRL3, SEM1, SEMA4G, FAAH2, DMAC2, CRYBG1, SND1, SERPINA7, SCCPDH,
LSM3, SNX7, NME5, NDUFA1, FRG1, CLTA, TFRC, ARLN, PRSS12, SMARCA1, TXNL4A, PRPH, FAM117A, TMEM230, PAIP2B, TMEM208, ZNF71, APMAP, HIGD1A, SERF2, PRKACB, PNPO, VIM, CHCHD2, CCDC34,
PSMC5, SHISA2, PPP1R1B, RETREG1, C11orf58, IGBP1, STX7, SMARCD2, GLUD1, DSEL, ATP5F1C, FOXA1, RASGEF1A, TAX1BP1, MACIR, NUCKS1, TMEM64, PMPCB, IL9, SEC11A, PHPT1, RPL30, GLYATL2, NDUFAF8, MRPL43,
IRAK1BP1, HNRNPKP3, CACYBP, SLC10A4, TMEM218, ETFB, LCK, LINC02381, TMEM123, TUSC1, TCEANC2, TMBIM6, CYB5D2, RARS2, CENPM, FDPS, ARL3, BDH2, DNAJC19, MYO1D, MRPS10, BCAP31, B4GALNT1, NXT2, SFXN2,
UCHL3, TMEM8B, MPHOSPH6, RAB40B, NDUFB6, CAPS, PDHB, RABL2A, MORC4, ECD, AGT, AGFG2, PHAX, ARHGEF26-AS1, REXO2, LYRM9, PRR13, C2orf76, EEF1A1, MSL3, CREG1, MANF, TBC1D19, CMC1, THOC3,
SERGEF, HNF1B, SLC39A8, SPP1, UQCRQ, GLTPD2, POGLUT1, LRRC20, RPS25, SGK2, RPL32, RPF1, ROPN1, PHYH, GPX8, PFDN4, RPL14, PRXL2A, OR2T5, CEP19, BHMT2, TWF1, ANGPTL6, SEPHS1, SHC3,
RIMKLA, CEACAM6, SLC27A2, TMEM134, CTSB, RPS6, SNRPE, COL3A1, TOP1MT, SLC25A16, APOC4, ATP5ME, UBE2E3, PLEKHA3, RBKS, CD59, ARV1, SLC38A4, MRPS22, PPIC, SKP1, POLD3, TUBB4B, GGT1, MAL,
MPC2, LOC647323, PPT1, SYT17, CA8, SPAG16, NOSTRIN, H3-3A, AGTR1, GLOD4, RPS6KA1, RLN2, EFCAB11, SLC1A1, LAMP2, TECPR2, COMMD8, TSN, ZNF589, MRAP2, TMEM61, NPHP4, RIBC2, SLC7A7, EXOSC6,
PEPD, PTPN3, ATP6AP2, MZT2B, ATP6AP1L, HNRNPA2B1, BNIP3L, EVL, UQCC5, SLC35E3, FOXD2, SELENOP, IFT25, PRIM1, PDK2, CASP2, KIAA1549L, MYB, PLPP6, MPZL1, UGP2, ATXN3, LOC100506100, ADH5, ZNF362
